PSB-069
Homo sapiens, Enrichr library LINCS L1000 Chem Pert Consensus Sigs

Set type: genes differentially expressed after treatment with a drug or compound
Resource: https://maayanlab.cloud/sigcom-lincs/#/Download

Up-regulated or higher (244):
ACTB, ACTN1, ADD2, AGRN, AHR, AMOTL2, AQP1, ARG2, ARMCX2, ASPM, BEX1, BMP4, C1D, C2CD5, CA2, CAP2, CASP1, CBX3, CCDC86, CCL8, CCNB2, CCND2, CCNE1, CD320, CD44,
CD58, CD59, CDC42, CDC42EP4, CDC7, CDCA4, CDS1, CENPU, CFI, CHEK1, CHMP4A, CITED2, CLIC1, CLTB, CLU, COL18A1, COL4A5, CPA3, CPB1, CRIM1, CST3, CXCL10, CXCL11, CXCL14, CXCL9,
DCK, DDA1, DENND1A, DFFB, DIO2, DLGAP5, DPYD, E2F2, ECHDC2, EEF1A2, EPHA4, ESR1, EXOSC4, FBXO5, FGF13, FGFR3, FHL1, FLRT3, FNBP1L, FOXF2, FOXM1, GAD1, GBP1, GBP2, GLRB,
GRIA2, GSTM3, GUCY1A1, GUCY1B1, HACD3, HDAC9, HERC5, HHEX, HLA-B, HLA-C, HLA-E, HLA-F, HMBS, HOMER3, HP, HSPA8, HSPB8, ID1, IDO1, IFI44L, IFIT1, IFIT3, IGF2BP3, IL2RB, ISG15,
ITGA4, KANK1, KAZN, KCNJ2, KIF18B, KLHL23, KLK5, LAP3, LAPTM4B, LDOC1, LMNB1, LPAR6, LSM3, LTBP1, LYZ, MAD2L1, MAFB, MAGOH, MARCKSL1, MBOAT7, MCM6, MCTP1, MCUB, MDK, MED17,
MNDA, MPO, MRPL33, MSX1, MTCL1, MYO5C, NCAPD2, NEFH, NELL2, NFE2L2, NIP7, NMU, NOL11, NOP10, NPY1R, NRGN, NRIP3, NRXN3, NUSAP1, PARP2, PAX6, PBK, PCLAF, PCP4, PDGFC,
PDP1, PDZK1IP1, PFDN4, PKIG, PLAGL2, PLK2, POLE2, POP4, PPP2R5E, PRDX2, PRIM1, PRKAR2B, PRNP, PROM1, PSMA2, PSMA3, PSMD3, PSMD6, PSRC1, PTRH2, RACGAP1, RAD23B, RAP2B, RASGRP1, RBBP8,
RCAN2, REG3A, RESF1, RHOB, RIN2, RNASE1, RNF11, RNF167, RPA3, RRM2, S100A10, SAMSN1, SAP30, SCAND1, SCP2, SECTM1, SELENOP, SETMAR, SIAH2, SLBP, SLC25A14, SLC25A24, SLC38A2, SMAGP, SMG8,
SNRPB, SNX10, SOX17, SOX9, SPART, SPRY1, SRC, SST, SSX2IP, STC1, STX3, SUB1, SUMO3, SUN1, SUPT4H1, TACSTD2, TBC1D9, TCEAL1, TGFB1, TMEM14B, TNFRSF21, TPBG, TPM4, TPX2, TRIM2,
TSEN2, TSPAN6, TTK, TXNDC9, TXNL4B, TYMS, VANGL1, WASF1, WFDC2, WLS, WNT5A, ZFP36L1, ZNF12, ZNF239, ZNF302, ZNF43, ZNF512B, ZNF91, ZWINT

Down-regulated or lower (248):
SH3TC1, SOBP, CEACAM7, LPAR1, USP47, PITPNM1, COL10A1, PADI2, NEBL, TXNRD1, FKBP11, FABP1, BGN, GLA, TUBB6, ENTPD4, LITAF, ELF3, TUBB2B, RABEP2, ATP2A3, MAGEA3, INTS6, NEDD9, EEIG1,
USP7, GPX7, AEBP1, OPN3, ZNF395, ALOX5AP, GOLT1B, UGT2B17, TPM2, RBM34, DPYSL2, RGCC, CDKN1A, CES1, CRABP1, TSPAN8, ASS1, KRT17, PDE6D, SPINK1, CDH19, FGG, CYP4B1, SLC38A1, PIM1,
ALDH5A1, GCNT3, DIPK1A, GAS1, DHTKD1, RPS6KA1, SQLE, INSR, ARPC1B, AQP3, DDX3Y, OLFML1, IL16, TNS3, CADM1, RRAS2, MZB1, VWA8, FABP4, SPIB, NANS, TKTL1, GNAS, SPP1, UCHL1,
CRELD2, AOC1, AREG, DNAJB2, POU2AF1, KRT20, FEZ1, TMEM135, COL11A1, CYP27B1, FMOD, AKR1C2, TSPAN1, MAB21L2, ITPKB, ALCAM, PTGDS, KLK11, LPL, JAM3, COL9A2, CYB5R2, RUBCNL, COMP, ALDH2,
LAMB3, SLC1A1, UGDH, COL5A2, ACTG2, SMCO4, HMOX1, POSTN, SLC67A1, HECA, IPO13, ST14, KRT14, RFTN1, EGR2, AGO3, TMEM45A, NDUFV1, CEACAM1, ERCC5, CSNK1G3, PDGFRA, SGK1, HSD17B12, USP11,
GREM1, COL9A3, MAGEA6, RPS4Y1, ARHGEF40, CPT1A, MAGED1, LPXN, CSRP1, SREBF1, EEF1D, PAX5, FGFR1, GMDS, G0S2, PPFIBP2, SRD5A1, PDCD4, MTUS1, CIB1, NPDC1, SCNN1A, ISG20, PABPC3, FBP1,
TPPP3, SGCE, PEG10, FGFBP1, DDIT4, INHBA, SCRG1, GPRC5A, BASP1, MGLL, LAMC2, ATF3, CDK2AP2, PIP, IRS2, AKR1B10, BTG2, OGA, MALL, RGS13, CLIC5, PLCG2, SWAP70, MUC5B, SOX10,
FDX1, MICAL1, TMEM41B, PRKCD, MCTP2, TAGLN, MXI1, TSC22D3, PLA2G2A, PCDH9, IKZF1, COL3A1, CCN2, ABLIM1, ISLR, RELB, TRPM4, GOLGA8H, HPGD, PPFIA1, TP53I3, APOD, SLC12A2, TMT1A, PCK2,
SIK1, EIF1AY, UCHL3, TNIP1, PCK1, PRKCA, POLD4, EPYC, MTHFD2, CEACAM6, PDE9A, AKT3, FGB, PCOLCE, ACTA2, MIA, LIF, SCD, SMAD2, PUF60, KDM5D, TFF3, TIMP3, ALDH1A3, CEACAM5,
THBS2, RBM26, CD37, MAGED2, XBP1, SH3BGRL, TOB1, XYLT1, DPYSL3, KCNN4, BHLHE41, GPX2, CCL20, DGKA, RCAN1, KRT7, COL16A1, MMP19, SSR3, COX5A, HSD17B4, SCGB2A2, CYFIP2
